Gene list: LJP006 MDAMB231 24H-geldanamycin-0.12
Species: Homo sapiens
Database: Enrichr library LINCS L1000 Chem Pert
Set type: genes differentially expressed after treatment with a drug or compound
Resource: https://clue.io/

Up-regulated or higher (84):
- NMU (neuromedin U)
- SELENOW (selenoprotein W)
- MYRF (myelin regulatory factor)
- CNOT4 (CCR4-NOT transcription complex subunit 4)
- ADGRG6 (adhesion G protein-coupled receptor G6)
- P4HA2 (prolyl 4-hydroxylase subunit alpha 2)
- SST (somatostatin)
- EFHD1 (EF-hand domain family member D1)
- PEG3 (paternally expressed 3)
- MAGED2 (MAGE family member D2)
- HMGCS1 (3-hydroxy-3-methylglutaryl-CoA synthase 1)
- TSPAN13 (tetraspanin 13)
- FAM110B (family with sequence similarity 110 member B)
- AURKA (aurora kinase A)
- DDIT4 (DNA damage inducible transcript 4)
- HSPA1A (heat shock protein family A (Hsp70) member 1A)
- HSPA8 (heat shock protein family A (Hsp70) member 8)
- THSD7A (thrombospondin type 1 domain containing 7A)
- KIF1A (kinesin family member 1A)
- COL5A2 (collagen type V alpha 2 chain)
- TBC1D9 (TBC1 domain family member 9)
- BBX (BBX high mobility group box domain containing)
- HSPH1 (heat shock protein family H (Hsp110) member 1)
- NISCH (nischarin)
- NXN (nucleoredoxin)
- SERPINA5 (serpin family A member 5)
- HSPB1 (heat shock protein family B (small) member 1)
- KIF2C (kinesin family member 2C)
- RCN1 (reticulocalbin 1)
- GATA3 (GATA binding protein 3)
- TCEAL2 (transcription elongation factor A like 2)
- MYL9 (myosin light chain 9)
- PRUNE2 (prune homolog 2 with BCH domain)
- PI3 (peptidase inhibitor 3)
- DLK1 (delta like non-canonical Notch ligand 1)
- SC5D (sterol-C5-desaturase)
- SERPINA3 (serpin family A member 3)
- RARRES1 (retinoic acid receptor responder 1)
- SPON2 (spondin 2)
- MATN2 (matrilin 2)
- PTGIS (prostaglandin I2 synthase)
- ASS1 (argininosuccinate synthase 1)
- SF3B1 (splicing factor 3b subunit 1)
- CAP2 (cyclase associated actin cytoskeleton regulatory protein 2)
- CXCL5 (C-X-C motif chemokine ligand 5)
- OLFML3 (olfactomedin like 3)
- CX3CR1 (C-X3-C motif chemokine receptor 1)
- GPRC5B (G protein-coupled receptor class C group 5 member B)
- GSTM3 (glutathione S-transferase mu 3)
- GPC3 (glypican 3)
- NME4 (NME/NM23 nucleoside diphosphate kinase 4)
- STK26 (serine/threonine kinase 26)
- IDI1 (isopentenyl-diphosphate delta isomerase 1)
- MAGED1 (MAGE family member D1)
- TUSC3 (tumor suppressor candidate 3)
- ACKR3 (atypical chemokine receptor 3)
- FDFT1 (farnesyl-diphosphate farnesyltransferase 1)
- GLUL (glutamate-ammonia ligase)
- MYH10 (myosin heavy chain 10)
- FAM114A1 (family with sequence similarity 114 member A1)
- DHCR24 (24-dehydrocholesterol reductase)
- FBN2 (fibrillin 2)
- SLC38A1 (solute carrier family 38 member 1)
- LDLR (low density lipoprotein receptor)
- CKS2 (CDC28 protein kinase regulatory subunit 2)
- GPM6B (glycoprotein M6B)
- WFS1 (wolframin ER transmembrane glycoprotein)
- APBB2 (amyloid beta precursor protein binding family B member 2)
- SLPI (secretory leukocyte peptidase inhibitor)
- AFF1 (ALF transcription elongation factor 1)
- HMGCR (3-hydroxy-3-methylglutaryl-CoA reductase)
- TPM2 (tropomyosin 2)
- AUTS2 (activator of transcription and developmental regulator AUTS2)
- TNNC1 (troponin C1, slow skeletal and cardiac type)
- INSR (insulin receptor)
- SQLE (squalene epoxidase)
- CLU (clusterin)
- ANOS1 (anosmin 1)
- MSMO1 (methylsterol monooxygenase 1)
- CCNG1 (cyclin G1)
- GPC1 (glypican 1)
- TNNT1 (troponin T1, slow skeletal type)
- QPRT (quinolinate phosphoribosyltransferase)
- DNTT (DNA nucleotidylexotransferase)

Down-regulated or lower (89):
PPIF, ASAP2, PRIM1, CDCP1, SOX9, CLC, AREG, PCOLCE2, CTBP2, POLE2, MMP1, HOPX, DUSP4, TIAM1, MTHFD1, TPSAB1, MSH2, MCM7, PLAUR, MCL1, PRKACB, ENO1, HMGA1, MCM2, SLC20A1,
MICAL2, SERPINB5, TNFSF10, GINS2, PHLDA1, MET, MTSS1, PAQR4, ADORA2B, RFTN1, ITGA6, CDC45, MGLL, PCNA, FOSL1, HPCAL1, MARCKS, ETV1, ALDH1A3, DUSP6, RPS6KA5, EPCAM, TKTL1, JUN, CEACAM6,
APOBEC3B, MCM5, CENPU, ARL4C, LGALS1, EPS8, ACSL5, TRIB2, TMEM158, STX1A, RRM2, CD58, ADRB2, SERPINE2, EREG, OLFM4, IER3, MCM3, MAP7, PLAU, EIF5A, CD44, DTL, KLF4, TPSB2,
TSPAN4, CPA3, PLAT, MALL, ATF3, PHLDA2, FEN1, MCM4, MCM6, CALML5, PMP22, BRCA1, SERPINE1, CBR3
